BRD-K84987553_-666_HEPG2_6.0_h_10.0_um
Homo sapiens, Harmonizome dataset LINCS L1000 CMAP Signatures of Differentially Expressed Genes for Small Molecules

Set type: small molecule perturbation
Association: gene-small molecule associations by differential expression of gene following small molecule perturbation
Measurement: gene expression by L1000 assay

Increased expression (37):
- MYBL1 (MYB proto-oncogene like 1)
- GCLM (glutamate-cysteine ligase modifier subunit)
- ABHD4 (abhydrolase domain containing 4, N-acyl phospholipase B)
- GABRP (gamma-aminobutyric acid type A receptor subunit pi)
- AKR1C2 (aldo-keto reductase family 1 member C2)
- MCOLN1 (mucolipin TRP cation channel 1)
- XYLT1 (xylosyltransferase 1)
- CLDN10 (claudin 10)
- UGDH (UDP-glucose 6-dehydrogenase)
- ABCB6 (ATP binding cassette subfamily B member 6 (LAN blood group))
- GNLY (granulysin)
- SLPI (secretory leukocyte peptidase inhibitor)
- AKR1C3 (aldo-keto reductase family 1 member C3)
- AKR1B10 (aldo-keto reductase family 1 member B10)
- 1060P11.3
- HSPA1A (heat shock protein family A (Hsp70) member 1A)
- TLR4 (toll like receptor 4)
- OPN3 (opsin 3)
- AZU1 (azurocidin 1)
- AKR1C1 (aldo-keto reductase family 1 member C1)
- WFS1 (wolframin ER transmembrane glycoprotein)
- ANPEP (alanyl aminopeptidase, membrane)
- BASP1 (brain abundant membrane attached signal protein 1)
- TNPO1 (transportin 1)
- KYNU (kynureninase)
- HMOX1 (heme oxygenase 1)
- SQSTM1 (sequestosome 1)
- SLC39A8 (solute carrier family 39 member 8)
- CYP1B1 (cytochrome P450 family 1 subfamily B member 1)
- NPY1R (neuropeptide Y receptor Y1)
- DPP4 (dipeptidyl peptidase 4)
- SLC48A1 (solute carrier family 48 member 1)
- BLVRB (biliverdin reductase B)
- GAS1 (growth arrest specific 1)
- CPB1 (carboxypeptidase B1)
- TXNRD1 (thioredoxin reductase 1)
- PENK (proenkephalin)

Decreased expression (35):
REEP1, EZR, ARHGAP29, FGFR4, TGFBR2, FHL1, IGF2BP3, KLF6, F2RL1, CCN2, CCL20, TFF1, PTGER4, SPARC, FILIP1L, IER3, LYZ, IFITM1, NAV2, TFPI2, TNNC1, PDP1, DUSP6, CYP4B1, CD9,
ICAM1, DKK3, ACTG2, CTSH, LAMB1, AREG, SOX4, CDC42, FABP1, TNNT1
